AGR2 OE human GSE12513 sample 1844
Homo sapiens, Enrichr library Gene Perturbations from GEO

Study: GSE12513
Set type: genes differentially expressed after knockdown, knockout, mutation or overexpression of the named gene
Resource: http://www.ncbi.nlm.nih.gov/geo/

Up-regulated or higher (316):
IL1RAPL1, NTS, CTSC, CD9, SATB1, CDH12, OR7E14P, MALL, ADAMTS14, OSR1, LOC100505584, MIA, TGM2, CHD5, FOSB, KRT15, DKFZP586B0319, CXCL1, TBC1D4, CXCL8, IL1R2, SPCS2, SLC2A14, MT1M, RIGI,
LMNTD1, MARCKSL1, CXCL2, CAV1, AEN, FZD4, FNDC10, CTSD, PPM1E, IL1RAPL2, FAM133B, TM4SF18, DOCK11, MAST4, CORO2B, PRRG4, NRM, BTC, PTX3, TRIB2, IFIT3, ADGRE5, FGF2, MYH16, KLHL4,
HPCAL1, UBE2E2, DUSP2, CHST4, KRT16, NT5E, SLC16A14, CASK, PDLIM1, SH3PXD2A, SH3KBP1, RBM47, DDR1, POLQ, DLEU2, RIPK4, ZNF488, RAC2, ISG20, GJA1, IGFBP4, FAR2, PRAG1, JUP, SLC20A1,
LOC100506312, CRIP2, SLC2A3, NRIP1, KANK4, NRROS, S100A3, SERPINE2, FAM185A, ABCA6, CD58, SGCE, PRSS23, CARD16, STING1, S100A10, MCHR1, DEPP1, GPER1, LONRF2, NANOG, MID1IP1, CLIC3, LINC00518, ACOX2,
KRT19, CD44, PGAP1, TM4SF1, CXCL3, DDR2, RASSF8, PAMR1, SHANK3, LSR, VGLL4, PLOD3, GRHL1, NPTX1, NDRG1, VIM, KRT13, LOC340340, UCP2, SYTL5, TMEM158, LINC01816, ARPC1B, SYT1, FZD8,
PRICKLE1, SEMA6B, SERPINE1, TMEM201, ARMCX2, LOC100288985, SGK1, SHH, CAMK1G, ECM1, NTSR1, HSPA1B, COBL, UBTD1, MORC4, SIGIRR, HDAC1, FHOD1, TNFSF4, RGS5, CXCL5, SYTL2, ZDHHC8BP, PTPRF, EHD2,
LOC646736, PDGFC, COL17A1, BHLHE40, CD302, LINC00543, KLK6, PDLIM3, LOC100133130, HKDC1, NFKBIZ, STX1A, LONRF3, C1S, RNF128, MT1HL1, SERPINA3, TRIM59, MT2A, TINAG, NPAS2, ZNF625, PLAUR, MREG, MARCKS,
RAB7B, KCNC1, SLC4A7, PIK3R1, FAM3C, TNNT1, KCNN4, SPAG1, EOMES, AIM2, HSPA4L, GINS4, KRT80, GLDC, GPR87, TET1, COCH, HERC5, RGS4, CLDN2, OASL, LDB2, H19, SERPINF1, GRK5,
MT1X, KRT8, HIVEP3, PTGES, PBX1, S100A5, CDK6, TTYH1, ADTRP, CSF3, PCDH1, PLAU, RIPPLY1, SRPX, STC1, KRT18, CCM2L, SPINT2, RSAD2, ENC1, CLEC2B, TSPOAP1-AS1, MT1F, MRLN, COL1A2,
LINC01010, TNFSF15, NOG, CPNE2, SOX8, SMIM3, SLC9A7, PLAAT4, KLK5, LY6G5B, FOS, COL18A1, DENND2B, MYO10, ANKEF1, NUCB2, ANXA10, ADD3, PTHLH, ANXA1, IL1R1, SFN, ARHGAP18, P2RY6, VCAN,
NR5A2, BAGE4, NGEF, IFIT1, HMGCR, PODXL, SDF2L1, IFI44, CLIP2, AP1S3, NPTN-IT1, COLEC10, IFIT2, MT1E, MT1H, PTPRZ1, ADGRL3, PLS3, TOX2, ATOH1, TMEM40, SERPINA5, RLN2, RAB27B, RCAN1,
SEMA3D, COXFA4L3, EGR3, H2AP, S100A16, SOST, S100A2, ITGB4, FAS, ITGA10, QPRT, MYB, UPP1, JAZF1, AGR2, IL17RB, SLC6A12, EHBP1, UBALD2, TPST1, SDC1, TSPAN1, ARHGAP12, IL18R1, PPP1R18,
PRKAR2B, EMC10, CCL5, H2BC8, TMEM45A, HYI, EFNB2, VAMP8, ERCC1, F2RL1, RBMS1, CALB2, ZNF570, PHC2, WLS, RASAL2

Down-regulated or lower (284):
PDE10A PRICKLE2 RBCK1 NMT2 LOC100287896 SLC1A4 CABYR CTH H2AC19 BTG1 TSEN15 ELMOD1 APCDD1 PLAC8 GALNT7 LOC100289641 YEATS4 CNRIP1 EMB OSGEPL1 ZNF140 CFAP300 CCDC9B SLC44A1 ASNS
HOXB9 LOC646903 SLC44A3 CXADR LOC728903 ELOVL7 KBTBD3 RBMS3 SUGCT NUDT11 PALLD LOC100506979 GGPS1 TSC22D3 GBP3 LOC100506014 LOC100288092 PLPP7 TP53TG1 LPAR3 HDDC3 TBC1D23 NUPR1 HOXA3 TMEM44-AS1
BST2 RRAS2 CCDC191 LINC00467 COL3A1 MSRB3 ATP10D R3HDM2 PLS1 OSTF1 LMO4 INHBE PCK2 LOC729970 VLDLR TMEM268 PTPRK AKAP3 LOC100131564 ALDH1A1 SHMT2 ACKR3 PPP2R3A RAI14 PLOD2
IL10RB MAGED4B HOXC6 PIERCE2 SLC22A1 RAB32 PITPNA-AS1 H2BC3 GSDME SPIRE1 TSPAN13 CRIM1 TLCD4 TBC1D32 PHGDH LOC100288911 LOC102659288 H2AC6 AMOTL2 PDZK1IP1 LOC100506591 H1-2 NR1D2 AZIN2 ZNF485
ABCG1 GALNT12 CHAC1 RNASE4 PRUNE2 CSRP2 RYR2 NUAK1 TAF4B ARL15 ZNF165 HCG11 TSHZ1 PROS1 NIBAN1 C19orf73 MCTP1 RETREG1 RWDD3 SEC14L1 LXN GNAL DSG2 FOXQ1 TRAPPC6B
WIPI1 GAREM1 LOC100506090 MTCL1 DLGAP1-AS2 ANG ELF3 SYCE2 GBP1 C22orf39 TTC32 PLAAT1 UBE2L6 CLGN PKD1L1-AS1 SMIM19 GNAI1 BCHE JAM3 WASIR1 MRAP2 LINC02878 ANKRD33B LOC100134317 RPL22L1
CFAP263 ZNF407-AS1 ARMC9 ZBED8 MTHFD2 ZBTB18 PALM2AKAP2 NFE2L3 NLRC5 PDP1 CCN2 IFI6 LOC102606465 PPP1R14A FHL1 TCEAL3 THYN1 BMI1 LOC100130691 ASS1 SPECC1L HDX RNF125 RAB38 NUDT12
GFOD3P POLR3GL HSBP1L1 ELOA-AS1 AIG1 ROBO1 LOC100507186 CHURC1 GFI1 LOC100131607 SMAD9 C17orf75 HOXA-AS2 B4GALT6 ZMYND12 GPR63 GXYLT2 BBX CCN1 PSMB8 CPE CLTRN ZNF596 KRABD4 GDPD1
FAM171B ANKRD20A5P FOXD1 FHOD3 FOXF1 C10orf95-AS1 CYP4Z1 ERMARD LIPG PYGL TRIB3 PPP3CA LYRM9 SAV1 MB21D2 PRRG1 RBP7 ACOT2 PLEKHA5 ENDOD1 IRAK1BP1 LYPLAL1 KLHL13 ELAC1 SLC7A5
PIR SLC7A11 LINC00189 CYP46A1 LOC400099 IKZF2 CD55 NME5 UGT8 NUDT6 LOC100129550 GULP1 SLC2A10 MOSMO PDK3 DUSP6 GRAMD1C BCAT1 GABARAPL1 PSAT1 GPT2 SLFN5 SPOCK1 SCAMP1-AS1 PSTPIP2
SESN2 GSEC AHR ZFP62 APOLD1 SNAI2 LY6S-AS1 LOC100507773 IMPACT BTN3A2 ANKRD12 LOC257396 MMD H2BC5 H2BC4 ETV1 H2BC17 APEX2 GLRX HLA-B FUT8 HLA-C FRMD6 PAM CLDN1
CNN3 H3C10 MAP2 PLPP3 BDNF HOXB7 CKMT2-AS1 ZNF271P TMEM154
